# NR2F6 knockdown 96h HEPG2

Organism: Homo sapiens
Source: Enrichr library L1000 Kinase and GPCR Perturbations
Set type: genes differentially expressed after knockdown, knockout, mutation or overexpression of the named gene
Resource: https://clue.io/

Up-regulated or higher (300):
ABCC9, ABI2, ACHE, ACSM5, ADCYAP1R1, ADGRF1, ADRA1A, ANKRD2, AOC4P, ARHGAP1, ARHGDIG, ARSD, ASAP1-IT1, ASMTL-AS1, ATF7, ATP6V0A2, ATXN8OS, AVP, AVPR1A, AZGP1P1, BCAN, BCL2L10, BMP8A, BTK, BTRC,
C2CD3, C5AR2, CABP2, CACNA1E, CACNG1, CALCR, CASQ1, CBR3, CCDC40, CCDC85B, CCL13, CDKN2D, CEACAM4, CFLAR, CHRNA4, CHRNB2, CHRNE, CLCN1, CLOCK, COA4, CPEB3, CPLX2, CPT2, CREBBP, CRY2,
CRYGA, CRYGC, CSF2, CSTF1, CYP19A1, CYP2C19, DCHS2, DCLRE1B, DHRS12, DISC1, DNAAF8, DOK3, DOT1L, DRD3, DRD4, DSTYK, DTNB, EFR3B, EPM2A, ERICH1, ESPN, EXOG, F2RL3, FBXL18, FBXW10B,
FFAR3, FGF23, FKBPL, FLAD1, FOXL1, FSCN2, FZD8, GBX1, GCGR, GDF15, GDF2, GDNF, GHR, GIGYF2, GNAT1, GON4L, GPR31, GPR4, GPR45, GPT, GRIN1, GUCY1A2, GUCY2D, H1-6, H2AC13,
H2AC17, H2AC4, H2BC10, H2BC3, H3-4, H3C6, H4C1, H4C7, H4C8, HCN4, HCRT, HLCS, HOXA6, HRC, HS3ST3B1, HTR1A, HUS1, ICMT, IDI2-AS1, IFNA6, IFNW1, IKZF4, INO80D, INPP5K, IVD,
JAK3, JMJD6, KCNA2, KCNAB2, KCNC3, KCNC4, KCND3, KCNQ4, KDM8, KEAP1, KIF14, KIF24, KIR3DX1, KLF17P1, KLHL1, KRT83, LBX1, LCMT2, LDB3, LFNG, LHX5, LILRP2, LIM2, LINC03124, LLPH,
LOC100129648, LOC100294145, LOC400084, LOC440792, LPA, LPAL2, MAN1A2, MAPK4, MASP2, MBL1P, MCHR1, MEGF6, MOS, MTHFSD, MTNR1B, MYF5, MYF6, MYH6, MYH7, N4BP2L2-IT2, NAALADL1, NBR2, NCKAP1, NEUROG3, NFKB2,
NFKBIE, NIPBL, NKX2-5, NKX2-8, NOS1, NPHS1, NPPA, NPTXR, NR1I3, NT5C2, NTN3, OAZ3, OMP, OR2F1, OR2J2, OR52A1, OR7A10, OR7C1, OR7E19P, OSGIN2, OTOF, OXT, PAFAH2, PAX4, PCDHA10,
PCDHA5, PCDHGA11, PCSK6, PDX1, PGF, PHF20L1, PHKG1, PIN1P1, PLA2G2E, PLAA, PLEKHA8P1, PLEKHH3, POM121L2, POU6F1, PPP1R37, PPP1R3A, PPY2P, PRDM10, PRKCG, PRLH, PSMD9, PVT1, PYGO1, QPCTL, QTGAL,
RBM34, RBMXL2, RBPJL, RERE, RFX1, RHD, RIPK1, RPL6, RPS24, RUNX2, S100A5, SAA3P, SCAND2P, SCN1B, SEMA7A, SGCD, SHANK1, SHH, SLC13A2, SLC14A2, SLC25A16, SLC25A42, SLC26A1, SLC2A4, SLC4A5,
SLC6A7, SLC7A4, SLC9A8, SMAD9, SOCS1, SPDEF, SSTR1, ST3GAL4, STK10, STX6, STYK1, SYT12, TAF6L, TBL1Y, TBX10, TBX2, TBX5, TECTA, THAP3, TLX1, TNFRSF4, TRPC2, TRPM8, TSPO2, UBE3A,
UBTD1, UCP3, URB1, UTP25, VPS13D, VSX1, VWA7, WAPL, WDR46, WNT1, WNT8B, XCR1, YIPF4, ZFTRAF1, ZNF154, ZNF174, ZNF205-AS1, ZNF335, ZNF384, ZNF408, ZNF460, ZNF510, ZNF614, ZNF771, ZNHIT2

Down-regulated or lower (300):
ABCD4, ABHD10, ACRV1, ACTL7B, ACVR2B, ADAM5, ADAMTS6, ADAMTS8, AGGF1, AGK, AKAP3, AKAP4, ALDOAP2, AMELY, ANGEL1, ANXA2, AP3B1, APAF1, APEX1, APOOL, ARF5, ARHGAP28, ARHGEF5, ARID3B, ARMC7,
ARMCX4, ASIC1, ASIC3, ATG10, ATP13A1, B4GALT7, BAP1, BCKDHB, BCL9, BICDL1, BLTP1, BTBD7, BTG4, C13ORF41, C1orf159, CACFD1, CACNG5, CADPS, CAPN10, CC2D1A, CCDC28B, CCHCR1, CCNK, CCT5, CDK5,
CENPT, CEP162, CETN1, CETN3, CHAT, CIB2, COPS7B, CSNK1G1, CSNK1G2, CYLC1, CYLD, DAG1, DCAF15, DCC, DCTN1, DELE1, DGCR11, DIAPH2-AS1, DIDO1, DTX2P1-UPK3BP1-PMS2P11, ECH1, EEF1A1, EFCAB11, ENOX2, EPB41L1,
EPHA1, EPS15L1, ERCC8, ERG28, ETFB, EXD2, EXTL3, EYA3, FAM182B, FAM184A, FANCA, FASTK, FBXO22, FKBP14, FKBP4, FN1, FRS3, FSHR, GABARAPL3, GABRA2, GAGE1, GAS8-AS1, GINS3, GK2, GOLGA6A,
GP6, GPRIN2, GRM8, GUCA1B, HACD3, HACL2, HAUS5, HCFC1, HDAC6, HECTD3, HLA-DRB6, HMG20B, HNF1B, HR, HSPB1, HTR1D, HTR6, IARS2, ICE2, IFNA10, IFNA21, IKBKG, INPP5E, INTS1, IRF2BP1,
ITGB8, KCNE2, KDM4D, KDM6B, KLF12, KLF8, KLHL25, KRTAP5-9, LAP3, LDHC, LGALS1, LOC100507164, LOC155060, LOC339290, LRRC75B, MAP1S, MAP4, MAP7D3, MAPK7, MARK4, MBD2, MCF2L, MINK1, MKRN3, MKS1,
MOSPD3, MTNR1A, MYO9A, MYO9B, MZF1, NAA80, NCLN, NDUFA9, NDUFAF5, NF1, NKIRAS2, NPR2, NR2F6, NSD1, NSUN5, NTRK3, NUDT7, NUP54, NXF2, OR2S2, OR7A5, ORC3, P2RX3, PABPN1, PACS2,
PAK4, PAPOLB, PARVB, PCDHGA1, PEG10, PELP1, PFN1, PGK2, PGS1, PHF2, PHF7, PIDD1, PIWIL2, PLA2G3, PLD2, PLOD3, PLPPR2, PMS2P2, PMS2P3, POLE, POLR2I, POU3F4, PRAMEF11, PRKN, PRMT2,
PRPS1L1, PRPSAP2, PTCD3, QTMAN, RAB11FIP3, RABL3, RAD17, RALGAPA1, RBBP9, RBL2, RFX3, RGS7, RIMS3, RNF31, RPGRIP1, RPS10, RPS6KA6, RTN2, SAYSD1, SCAP, SCGB1D2, SCN10A, SCUBE3, SDHB, SEMA3B,
SEMA4F, SENP3, SHCBP1L, SHOX2, SHPK, SIN3B, SIRT6, SLC19A4P, SLC25A10, SLC25A6, SLC2A11, SLC35A1, SLC39A9, SLC4A2, SLC52A1, SLC5A2, SLC7A5, SMARCD1, SMCP, SMG7, SMIM8, SMO, SNAPC4, SOCS7, SPACA1,
STOML1, SUMO4, SYNRG, SYT2, TAB1, TADA3, TAF1C, TBC1D10B, TBL2, THRB, TIMELESS, TLL2, TM9SF4, TMEM120B, TMEM242, TMEM94, TMSB10, TNFRSF21, TNKS, TNNI3K, TOP3A, TPI1, TPT1, TRAPPC9, TRPM3,
TTC31, TTLL5, TUBA1B, TUBGCP4, TUFM, TULP2, UBE2D4, UFL1, UNC5C, USP21, USP22, USP29, USP49, VPS13C, WDR59, WDTC1, WIZ, YTHDC2, ZFP37, ZFP64, ZNF197, ZNF219, ZNF280B, ZNF286A, ZNF324B
